Gene list: CPC006 SW620 6H-BRD-K94325918-10.0
Species: Homo sapiens
Database: Enrichr library LINCS L1000 Chem Pert
Set type: genes differentially expressed after treatment with a drug or compound
Resource: https://clue.io/

Up-regulated or higher (78):
CARMIL1, LOC440434, ADH5, APOE, ARID5B, LDLRAP1, FMO2, SYNGR3, KBTBD2, RBMX, ANGPTL2, ACAA2, GULP1, CLCNKB, HLF, CD3G, HEMK1, CLN3, JPT2, DIRAS3, ANKRA2, SLC27A3, HLTF, ABCA5, IFT81,
DNAI2, ERGIC3, ATP2B1, AP1M2, SH3BP5, CENPM, CHMP1B, ANKRD12, CENPC, HOXA11, EP300, GRID2, CAPZA2, AZI2, ACO2, DOCK6, EDEM3, CNPY2, BAP1, FERMT2, COPZ2, C1QA, EML3, AHNAK, CDH3,
GPR22, C1QB, ARHGAP25, MNAT1, CD81, CREB3L1, ATXN10, BCR, PTK2B, ADCYAP1, CFH, DPYSL3, CDC14B, BZW1, ATG9A, CYLD, APMAP, INTS3, CCR9, ELAVL1, ICOS, CGGBP1, CASKIN2, UTP14A, BCLAF1,
LAMB4, BBS4, CNMD

Down-regulated or lower (33):
ADAM20, ADRB3, ATF7IP, BCL6, BIN3, BTD, CAPNS1, CAPRIN1, CCHCR1, CD47, CEP104, CILP, CLPP, CYLD, CYP1A2, DAXX, DDB1, DOK2, HBS1L, HSPA13, IMPG1, KCNK7, MAPK13, MAPKBP1, MAST2,
NR4A3, NRIP1, NRIP3, PNLIPRP2, PRAMEF11, PRKACA, SMAD3, TLE1
